# CPC014 PC3 24H-hy-11004-10.0

Organism: Homo sapiens
Source: Enrichr library LINCS L1000 Chem Pert
Set type: genes differentially expressed after treatment with a drug or compound
Resource: https://clue.io/

Up-regulated or higher (13):
- ATXN2L (ataxin 2 like)
- CEP43 (centrosomal protein 43)
- CEP72 (centrosomal protein 72)
- CLEC1B (C-type lectin domain family 1 member B)
- CORO1A (coronin 1A)
- EHD2 (EH domain containing 2)
- EPS15 (epidermal growth factor receptor pathway substrate 15)
- FUS (FUS DNA/RNA binding protein)
- KDM4A (lysine demethylase 4A)
- LY75 (lymphocyte antigen 75)
- PRG4 (proteoglycan 4)
- TCTA (T cell leukemia translocation altered)
- TJP1 (tight junction protein 1)

Down-regulated or lower (22):
PMPCA, ACTB, NR2F6, PNLIPRP2, ARL4C, ABCA3, BABAM2, IFNA2, RARB, CEP135, GRN, SLC37A4, E2F4, DOCK6, GYPA, ABCA2, ST3GAL6, ITGB3, EPS8, CPNE6, DUS2, ETS2
